# Responses Insulinoma Cytokine Exposure GSE134122 1

Organism: Homo sapiens
Source: Enrichr library RNAseq Automatic GEO Signatures Human
Set type: genes differentially expressed between conditions of a GEO RNA-seq study

Up-regulated or higher (250):
ABCB1, ABTB2, ACP2, ADAR, ADCY8, ADGRB2, ANO9, AP3B1, APOB, APOBEC3G, APOL1, APOL2, APOL6, ARHGAP26, ARL4C, ARSJ, ATP1B1, B2M, B3GNT5, BATF2, BTN3A1, BTN3A2, BTN3A3, C1R, C2CD4A,
C4A, C4B, C6orf62, CALR, CAMK1D, CASP4, CASP8, CD274, CD44, CD47, CD74, CDCP1, CDH1, CEACAM1, CEBPB, CHGA, CIMAP1B, CMPK2, COL22A1, CRELD2, CRIM1, CTSO, CTSS, CX3CL1, CXCL1,
CXCL10, CXCL11, CYLD, DAB2IP, DDX60, DDX60L, DENND3, DNAJB11, DNAJB9, DNAJC3, DNPEP, DOCK9, DTX3L, DYNLT1, EIF2AK2, ELF3, EPSTI1, ERAP1, ERAP2, ERLIN1, ETS2, ETV6, ETV7, FAM110C, FBXO6,
FKBP11, FN1, GBP1, GBP3, GBP4, GBP5, GC, GCH1, GOLM1, GRM4, GSDMD, GSTK1, HEG1, HELZ2, HERPUD1, HIVEP2, HLA-A, HLA-B, HLA-C, HLA-E, HLA-F, HOPX, HSP90B1, HSPA5, HYOU1,
ID1, IFI30, IFI35, IFI6, IFIH1, IFIT1, IFIT2, IFIT3, IFIT5, IL18BP, IL6ST, IL7, INO80, INPP1, IRF1, IRF2, IRF8, IRF9, ISG20, ITM2B, JAK2, JUN, KARS1, KCNT2, KCTD12,
KIAA0040, LAP3, LGALS3BP, LY6E, LYN, MANF, MAPRE2, MAX, MCL1, MDK, MEGF11, MGAM2, MOV10, MT2A, MX1, NAMPT, NBN, NCOA3, NFKB2, NFKBIA, NFKBIZ, NLGN4Y, NLRC5, NMI, NRP1,
NT5DC3, NUB1, NUCB1, OAS1, OAS3, OGFR, OPTN, ORMDL3, PARM1, PARP10, PARP12, PARP14, PARP3, PARP8, PARP9, PCDH17, PDIA3, PDIA4, PDIA6, PFKP, PIK3AP1, PIK3R1, PIM2, PLPP3, PLSCR1,
PMAIP1, PML, PPA1, PPIB, PPP2R5B, PRKD2, PRRG4, PSMA1, PSMA5, PSMA6, PSMB10, PSMB8, PSME1, PSME2, RBCK1, REC8, RIGI, RIPK2, RMC1, RNF114, RNF19B, RNF213, RP11-61L23.2, RSAD2, SAMD9,
SAMHD1, SBNO2, SCG3, SDF2L1, SECTM1, SHFL, SLC12A7, SLC16A12, SLC18B1, SLC35F1, SLFN11, SMPDL3B, SOCS1, SOD2, STARD4, STARD5, STAT1, STAT2, STAT3, TAP1, TAP2, TAPBP, TAPBPL, TENT5A, TJP2,
TMEM140, TMOD1, TNFAIP2, TNFAIP3, TNFRSF14, TNFSF10, TRAFD1, TRANK1, TRIM21, TRIM25, TRIM56, TRIM69, TYMP, UHMK1, USP18, UTRN, VAMP5, VPS13C, WARS1, WDFY1, XAF1, XBP1, XRN1, ZNF267, ZNFX1

Down-regulated or lower (250):
ACVR1C ADAMTS5 AHCY AKT1 ANLN ASB1 ASB9 ASF1B ASXL3 ATAD2 ATP11A ATP2A3 ATP8A1 BCAM BIRC5 BRI3BP BTBD17 BTBD3 BTBD6 BUB1 BUB1B C1QTNF6 CABLES1 CACNA1H CBX2
CBX5 CCNA2 CCNB2 CCNE2 CCNF CDC25A CDC45 CDCA5 CDCA8 CDH17 CDH22 CDH23 CDK1 CDKN1C CENPF CERK CHAF1A CHST9 CIT CKAP2L CLSPN CMTM4 CNTN1 COQ8A CRACD
CRYBG3 CYS1 DHFR DLGAP5 DPP10 DPYSL5 DTL DTYMK DUSP9 E2F1 E2F2 ECEL1 EEF1A1 EMILIN3 EMP2 EPHB2 EPHX1 ERMN ESPL1 EXO1 FAM111B FAM168B FANCI FAT1 FEN1
FER1L5 FITM2 FLNA FOXM1 FOXRED2 FTCD GINS2 GJC2 GLB1L2 GNG4 GPAT4 GPC1 GRIK3 H2AX H2AZ1 H2AZ2 HADH HCN2 HJURP HLTF HMGB2 HMGB3 HMGN2 HNRNPA0 HNRNPAB
HSPA2 ICMT IGDCC4 IGF1R IGFBP5 ITM2C JAG2 KCNQ2 KIAA1614 KIF11 KIF15 KIF23 KIF2C KIFC1 KPNA2 LIFR LMNB1 LMNB2 LNPK LONRF2 LRIG1 LRRC20 MAD2L1 MAFA MAFB
MATN2 MCM3 MCM4 MCM5 MCM6 MCM7 MKI67 MME MMP2 MSH2 MTSS2 MYBL2 MYCN NCAPD2 NCAPD3 NCAPG NCAPG2 NCS1 NDRG1 NEURL1B NKAIN2 NPNT NPTX2 NT5DC2 NUCKS1
NUSAP1 ODC1 OLFM2 OSBP2 OTULINL PAICS PAQR4 PCNA PCSK2 PCYOX1L PDCD4 PDE5A PEG10 PGM5 PHF19 PLAGL1 PLCXD1 PLK1 POLA1 POLE PRC1 PRKDC PRPS2 PRR11 PRXL2B
PTPRF PXMP4 RAB11FIP4 RACGAP1 RAD54L RCOR2 REEP1 RET RFC3 RFLNB RNASEH2A ROBO2 RPA1 RPL3 RPL4 RRM1 RRM2 SACS SAE1 SAPCD2 SCD5 SEPTIN3 SESTD1 SEZ6 SGCD
SIPA1L2 SIPA1L3 SLC16A1 SLC29A1 SLC30A8 SLC39A10 SMTN SORD SPAG5 SPON1 SPTBN2 ST3GAL6 ST6GALNAC5 STMN1 STRA6 SULF1 SULF2 TACC3 TAFA5 TBC1D4 TCF19 TCF3 TENT5C TFCP2L1 TFDP1
TFRC TIMP3 TMEM106C TMSB15A TNFRSF19 TOP2A TPX2 TSPAN33 TTLL12 TUBA1B TUBB TUBB3 TUBB4B TUBB6 TUNAR TYMS UBE2C UHRF1 UNC5A USP22 VIL1 WDR62 WSCD1 ZFTA ZWINT

Study: GSE134122
